Organism: Homo sapiens
Source: CM4AI KOLF21J CRISPRi Gene Perturbation Atlas, Harmonizome

Up-regulated genes (225):
CPLX4, NPHS2, ADAM7, DEFB108B, SLC25A53, PHACTR3, CPHXL2, GARIN1A, SCNN1G, FOXD3, MPIG6B, SLC12A3, RBBP8NL, FAM90A26, UTS2, PRKAG1, PAX6, PRTN3, SMIM43, GNLY, EXOC3L4, NCF1, LRRC61, FOXR1, CHIT1,
ITIH4, SLC23A3, HEATR9, IL1A, PYHIN1, ASIC4, TNFRSF6B, HBA1, SCML1, RAC2, FMO3, ATP13A4, EMX2, CLEC4G, NELL1, SH2D7, CDH5, CLEC18B, PRSS57, ISL1, PCDHGA4, TMCO2, SAMD11, GLYATL1B, DPM2,
DNASE2B, TRIM74, MISP3, OCSTAMP, AVP, CFAP97D2, BTNL8, MB, FGF3, OR6F1, CYLC1, KCNN4, EQTN, ZNF705D, TREML2, PBDC1, DBX2, PCARE, RANBP3L, TNNI2, TAS2R13, NR0B1, PNLDC1, HOOK2, POTEJ,
FABP1, CDKL2, CCDC183, DAND5, PHOSPHO1, SERPINE1, HSF5, KLF4, NCOA2, LYSMD2, TFF2, NBPF8, KLF9, MYH15, RASSF10, HSD11B1, HTR1B, MYH2, REC114, CCDC87, LZIC, HRCT1, PROK2, DES, NT5C1B,
FETUB, DMTN, NRN1, HSPB9, ALDH3B1, TAS2R19, SDSL, SMIM41, CDKN2C, PRMT9, EVC, BSCL2, ABCG5, ZCCHC10, GYPE, PCNX2, IQCJ, COA7, LTB4R, IQCF3, GNG13, OR10H3, GPRIN3, NANOS2, ANKRD53,
PCDHGC5, COL19A1, CYP2D6, SPACDR, KLK3, GOLGA6A, SLC22A7, IL37, SOX21, CXCR5, CRYGN, CDC20B, NAPG, SHC4, OR51I2, SMYD4, ACE2, GJA3, PRR35, FCER1G, ADIRF, IL26, GARIN6, SPINK4, CCNA1,
EPOP, C2orf66, NOX1, GML, NOTCH2NLB, TAPBPL, CENPH, MAPK14, FZD1, SCGN, GP1BA, ITGA8, LOC124906010, PHF11, CSF1R, CNGB3, LOC102724877, HLA-DQA1, PLAAT2, RNF113B, FRG2C, IL17B, C1orf105, HNF1B, PRB1,
PDIA2, CES5A, TAS2R50, RUFY4, SPON1, ADAM29, ARSF, MTIF2, RRP8, NTN5, CPA3, C9orf153, CUL4B, CNN1, HLA-G, SLC24A4, CCDC197, PAGE4, SMLR1, CSAG3, DSPP, CAPS, TBC1D3L, ANKK1, RNF152,
RGS21, BOLL, FGFBP1, ABCA8, KLHDC1, RIBC1, SPINK14, ERVV-1, CALY, FMOD, PRIMPOL, TM4SF4, LRRC63, ERFL, SERPINA10, ZNF516, SLC30A4, PNLIPRP1, CITED1, IQCC, B3GNT8, LRRC71, CRYAA, SGCA, SLC22A25

Silenced gene: ZNF785
